Gene list: interleukin-17_human_keratinocyte_GDS4601_ligand:180
Species: Homo sapiens
Database: Enrichr library Ligand Perturbations from GEO
Study: GDS4601
Set type: genes differentially expressed after treatment with a ligand
Resource: http://www.ncbi.nlm.nih.gov/geo/

Up-regulated or higher (395):
ABAT, ABHD3, ADAM1A, ADAMTSL4, ADGRG2, ADIRF, AKR1C2, ALDH1A1, ALKBH6, ALOX15B, AMIGO2, AMY1A, ANKRD36B, AQP11, ARHGAP42, ATAD2, ATP12A, AZGP1, BBS12, BCAM, BMP4, BTBD16, BTBD3, BTC, C12orf60,
C1orf74, C3, CAPN3, CCBE1, CCDC191, CCDC74B, CCDC80, CCN1, CCN2, CCNA1, CCND1, CCNT1, CD1D, CD68, CDC42EP5, CDC6, CDC7, CENPK, CEP19, CFAP300, CHI3L1, CHKB-CPT1B, CHST2, CHST7, CISH,
CKS2, CLIP2, CLMP, CPNE8, CPOX, CPT1C, CRABP2, CRCT1, CRIM1, CRIP2, CSF2RB, CTNNAL1, CTNNB1, CTSC, CTSK, CXCL1, CYP1B1, CYP27B1, CYP2S1, CYYR1, DKK1, DLL1, DNAAF4, DNASE1L1, DNER,
DPY19L3, DPYSL2, DQX1, DSN1, DTL, DUSP10, DUSP4, DUSP5, DUSP6, DZIP1, E2F8, ECM1, EGR1, EID2B, EMP3, ENC1, ETV4, EVA1A, EXO1, EZH2, FAM107B, FAM161A, FAM169A, FAM27C, FAT4,
FBXO17, FDPS, FJX1, FN1, FOLR3, FOSL1, FOXL2, FSCN1, FST, FXYD5, FZD7, G0S2, GALNT7, GAST, GCLM, GGH, GINS1, GLCE, GMCL2, GMNN, GNAL, GOLGA8H, GPX2, GRAMD2A, GUSBP15,
HACD4, HCFC1R1, HELLS, HERC2P9, HES4, HLA-DMA, HOXB2, HPS5, HRH1, HSD17B11, HSP90B1, ICAM3, IFNK, IFT74, IGFL1, IKBIP, IL11, IL1R2, IL1RAP, IL20, IL36RN, INHBA, INSIG1, ITGA3, ITGA5,
ITM2A, ITPRIPL2, JAZF1, JOSD2, KCTD12, KCTD4, KIAA0040, KIF11, KIF18A, KLHL13, KRT18, KRT23, KRT24, KRT31, KRT33A, KRT4, KRTAP2-3, LAMB1, LAMC2, LBH, LCE2B, LGALS1, LINC00113, LINC00520, LINC00537,
LINC01123, LINC01425, LINC02878, LIPG, LNCAROD, LOC100130360, LOC100130938, LOC100134445, LOC100286909, LOC100288152, LOC100288675, LOC100288911, LOC100505712, LOC100505851, LOC100506075, LOC100506802, LOC100506828, LOC100507376, LOC100508426, LOC101927204, LOC102606465, LOC283357, LOC284219, LOC286272, LOC727820,
LOXL1, LRAT, LRP12, LRP4, LRP8, LY6E, LY75, LYN, MAB21L3, MAP1B, MAP1S, MAP3K14, MAP9, MATN2, MCM10, MCM6, MFAP5, MIR4435-2HG, MLKL, MMP1, MMP10, MMP3, MND1, MSANTD2, MSH2,
MST1R, MTFMT, MYRFL, NABP1, NCAPG, NCEH1, NCR3LG1, NEXN, NID2, NLRP10, NMRAL2P, NPIPB3, NQO1, NR2F2, NRBP2, NT5E, NTN4, NUDT6, ODC1, OLFML3, ORC6, PAG1, PALM2AKAP2, PAMR1, PAQR7,
PCDH7, PCED1B, PCSK9, PCYOX1, PDP1, PDXDC2P, PEG10, PGBD5, PI3, PIERCE2, PILRB, PIR, PKD2, PKP2, PLA2G4A, PLA2G7, PLAC8, PLAU, PLD5, PLEK2, PLEKHA4, PLEKHF1, PMS2P9, PNPLA3, POLA1,
PON3, PPIP5K2, PPP1R14A, PRSS21, PSG9, PTGR2, PTGS2, PTHLH, PTPRR, QPCT, QPRT, RAB31, RAC2, RARRES1, RASSF3, RBMXL1, RECQL, RETREG1, RFC4, RFLNB, RGCC, RHOBTB1, RMI2, RNASE7, ROBO3,
RPL37A, RPL3L, RSRP1, RUSC1-AS1, RYR2, S100A10, S100A4, S1PR3, SAA2, SCARA3, SCG5, SCMH1, SCML1, SCUBE2, SERPINA12, SERPINB4, SERPING1, SFR1, SGCE, SH2B3, SH2D5, SH3KBP1, SHANK3, SLC12A8, SLC20A1,
SLC2A12, SLC2A14, SLC2A3, SLC2A6, SLC46A3, SLURP1, SNORA66, SNX10, SOAT1, SOX9, SPA17, SPESP1, SPIN4, SPOCK1, SPRY2, SRPX, SSPN, STEAP1, STIL, STK32B, SYNC, SYNE4, SYT14, TAF13, TCEAL7,
TCF7L1, TEDAR, TENM2, TFPI2, TGFB1, TIMP1, TIMP2, TINAGL1, TLR1, TMEM150A, TMEM200A, TMEM200B, TMEM39B, TNFSF9, TPRG1, TRIM23, TSPAN1, TUBA1A, TWSG1, UAP1L1, UHRF1, UPK3B, VCAN, VEGFC, VHRT,
WDHD1, WFDC12, XDH, ZBED2, ZBED8, ZFP30, ZNF204P, ZNF23, ZNF256, ZNF329, ZNF367, ZNF404, ZNF415, ZNF488, ZNF566, ZNF600, ZNF624, ZNF702P, ZNF83, ZNF883

Down-regulated or lower (204):
CH25H, HBQ1, AQP3, EIF4EBP1, DMRTB1, SAMD13, NIBAN1, DNAJB6, ATF3, LOC100505937, PCDHA10, CELP, GNG3, CTNNBIP1, BDKRB1, RNF20, LOC100288221, MYADML2, CNFN, GRHL1, GDPD2, CASP14, LOC100128751, BARX2, ALPP,
CPVL, IL33R, GDF1, ACKR1, SPEF1, SPON2, CHL1-AS2, NEBL-AS1, CLDN17, ENDOU, EP300-AS1, VLDLR-AS1, DSCR9, DDIT4, CYP24A1, TNFRSF8, ARRDC3, RABGEF1, FN3K, CHADL, PITX3, SLC7A5, CALML5, TMEM238, SECTM1,
CIMAP1D, ST8SIA5, TFCP2L1, LOC400568, TPO, HRCT1, ALDH1L2, KRT2, MTHFD2, LGI2, IGFBP3, ENHO, EDN2, CDHR1, PRSS50, LINC00592, STC2, P2RY2, LOC100506171, ATF4, DLX5, TNNC2, UNC5B, CSRP2, CD248,
KRTAP5-2, CA9, RALB, AKR1B10, CDKN2A-AS1, H19, LOC100505515, GPR78, FIBIN, ARL4A, LIMS2, LOC154761, RCAN1, SIK1, KRTAP5-8, LOC153546, LOC646870, ENTPD3, C20orf173, ADAP2, ELOVL3, SLC25A47, AMBN, PER2, SLC7A11,
DBH-AS1, ADAMTS4, KCTD19, CHP2, GOLT1A, CLEC18A, CD36, ACTL10, CNGA1, GPR62, PITHD1, BAG1, ISLR2, LINC01310, FRMD1, SLC5A11, KRT80, SACK1C, ASPRV1, RDH16, GNG8, PSORS1C1, ARHGAP4, CHAC1, THBD,
LINC02716, SETP4, PRLH, AVPR1B, LOC101927787, PRDM1, TMEM235, CCDC9, CDYL2, SDR9C7, OR51A1P, ZBED3, SLC16A10, DUSP1, KLK6, PAGE1, PHGDH, NMU, ID1, ACKR4, HERPUD1, PDCD4-AS1, DDIT3, BARHL1, RNF39,
CTH, KRTAP19-1, TEX44, ITIH1, MAFB, VAX2, LOC338667, NCKAP1L, CLCA4, PIK3CD-AS1, TGM1, VLDLR, C6orf132, CXCL9, ASNS, TUFT1, FAM178B, PSAT1, CXCL10, KLHDC7B, DAPL1, NKPD1, CEND1, CYFIP2, ADAMTSL5,
CATSPER3, TIAM1, PYGM, STAT5A, APLNR, GPCPD1, NPTX1, DEFA3, GJB6, NDN, GARS1, LOC100286925, HDC, PTPRH, HSD11B2, IGFBP2, ITPRIP, CARS1, AADACL2, ZIM2, ST8SIA6-AS1, PLPPR3, AQP5, AADAC, TIGD3,
LOC100507054, TPPP3, SLC3A2, NEURL1B
